Organism: Rattus norvegicus
Source: Enrichr library DrugMatrix
Set type: genes differentially expressed in rat or human cells and tissues after a compound
Resource: https://ntp.niehs.nih.gov/drugmatrix/

Up-regulated or higher (291):
Anxa5, Rpl32, Tuba1b, Cdk1, Tmem176a, Unc93b1, Lyz2, Msmo1, Serping1, P4hb, Lsp1, Lig1, Ttn, Rpl10a, Psmc2, Pdlim1, Adora3, Apoa1, Snrpel1, Son, Vdac3, Anpep, Cstb, Sert1, Psma6,
Stat3, Dnajc9, C2, Gstt3, Zwint, Rps17, Osgin1, Akr7a3, Ran, Lgals3, Glul, Usp14, Snx3, Rps11, Trim28, Uso1, Ppp2cb, Serpina3n, Selenof, Manf, Pgam1, Ephx1, Rab5if, LOC120102456, Serpina10,
Rps10, Akr1d1, Dnpep, Cd63, Rpl12, Psmd4, Rexo2, Cops4, Ninj1, Vmp1, UGT1A6, Dnajc3, Akr1a1, Rps15, Psmb10, Emc10, Shisa5, Cib1, Nherf1, A2m, Tpm4, Grn, Hnrnpm, Stmn1, Ibsp,
Ube2l6, Cavin3, Npm1, Shfl, Rnf114, Ldha, Slpi, Tmed2, Hprt1, Hmox1, Oasl, Tars1, Rab11a, Sdf2l1, Itih4, Tgm2, Sptbn1, Sec11a, Sf3b2, Tyrobp, Pcbp1, Hnrnpk, Lgals3bp, Pgk1, Ywhah,
Akr1b15, Fth1, Creld2, Chmp5, Rpsa, Cmtr1, Atp5mc3, Acta2, Wsb2, Gc, Vdac2, Rbm8a, Ifit1, Tmed10, Fam120a, Cxcl10, Irf7, Diaph1, Gpnmb, Cycs, Hspa8, Plac8, Vim, Hp, Atp5f1d,
Zfp36l1, Hnrnpa1, Lamp1, Sdcbp, Rps3a, Adh1c, LOC690768, Mgmt, Fbl, Usp18, Ugdh, Lbp, Fkbp1a, Nfe2l2, Lcp1, Ssr2, Pcolce, S100a9, Glod5, Ndufa5, Psmb9, Rrbp1, Cnp, Stk10, Cisd3,
Hspa5, Gdi2, Gspt1, Wbp2, Pdia3, Cltc, Txn1, Rrm1, Flna, Rpl10, Lamtor2, Psmb7, Nqo1, Immt, Nipsnap3a, Lcn2, Calm2, Ybx3, Psmd2, Rpl23, Rbis, Col4a1, Cp, Rack1, Rpl29,
Itpa, Cfl1, Arf4, Gars1, Tes, Copa, Myh9, Tardbp, Tspan3, Ybx1, Ppp2ca, Ccl2, C9, Hspe1, Hck, Ubqln1, Kdelr2, Esd, Orm1, Nsun2, Rbbp7, Tubb4b, Guk1, Serp1, Fkbp11,
Copz1, Prdx1, Rps20, Usp5, Cd53, Psma4, Samd9, Smpd1, Rpl39, Cotl1, Cdh1, Eif3g, C3, Rad23b, Pnp, LOC100910973, Gda, Fgb, Eif4a1, Clu, C4bpb, Rpl6, Ifit3, Nme2, Trex1,
Skap2, Tcp1, Tmed9, RGD1561181, Eif2s1, Nlgn2, Taldo1, Tubb5, Dcakd, Sec22b, Canx, Isyna1, Uba2, Akt1, Rps6, Litaf, Mrpl17, Tagln2, Mrps12, Swi5, Eif5b-ps1, Mrfap1, Pacc1, RGD1309362, Eef1b2,
Rps8, Rps19, Cyp2c22, Psmb3, Wdr83os, Stat1, Wdr1, Psma5, Rnf10, Psme2, Snw1, Kdelr1, C1qbp, Rnps1, Tln1, Anp32e, Cops6, S100a4, Eef2, Ldhal1, C4bpa, Myadm, Hmgn1, Sod2, Cdh17,
Psme1, Enc1, Ifit2, Phb2, Spp1, Cxcl1, Prps1, Sumo3, Capg, Atp6ap2, Pts, Rsad2, Btf3, RGD1563521, Gabarap, Oas1k

Down-regulated or lower (309):
Upb1, Tmbim6, Gnmt, Tst, Tat, G6pc1, Ndufs7, Cyp2a2, Pfkfb1, Ahcy, Cd302, Arhgef28, Sult2a1, Cyp7a1, Mrps5, Lipc, Serpind1, Hadh, Ndufs2, Tsc22d1, Gbe1, Fcna, Agt, Grpel1, Tmem256,
Fcgrt, Fbxo9, Polg2, Slc6a13, Tmem205, Herpud1, Cyp4f6, Acox1, Acaa2, Mcee, Hsd17b6, Sod1, Proc, Stbd1, Cox14, Dmgdh, Clp1, Slc25a25, Mdh2, Klkb1, Atp5f1a, Sult1a1, Rnls, Glyatl2, Cept1,
Abat, Ndufb8, Tln2, Sdhd, Mat1a, Enpp2, Ivd, Bri3, Decr1, Slc19a2, Acsl4, Fbp1, Ugp2, Gstm1, Gsta3, Ang, Vtn, Pttg1ip, Acadl, Adhfe1, Cisd1, Dnase1l3, Uox, Asgr1, Apoa2, Pccb,
Mpc1, Alb, Abcc2, Isca2, Slc10a1, Ces1e, Acads, Arg1, RT1-Da, Dpys, Acaa1b, Echdc2, Khk, Pcca, RGD1565889, C1qa, Hal, Dpyd, Sdc2, Smim14, Mgst1, Stard10, Reln, Ehhadh, Pabir1,
Urah, Adra2b, Stac3, Naxe, F10, Prdx4, Ftcd, Atp5mf, Hoga1, Stmp1, Abhd14b, Mtarc2, Rarres2, Sar1b, Msrb1, Hacl1, Slco2b1, Fabp7, Echs1, SULT1C1, Kynu, Nme3, Cyp2f4, Spp2, Otc,
Plg, Ca3, Nsdhl, Fahd2a, Slc27a2, Pigr, Apcs, Mtch2, Sparc, Pbld1, Cmbl, Crem, Peli1, Retsat, Kmo, Mrpl15, Acat1, Grhpr, Bkgd, Sdhb, Vkorc1, Aqp5, Fh, Gckr, Aadac,
Rida, Haao, Abcb11, Cdo1, Ebp, Ephx2, Insig2, Rbp1, Asgr2, Cyp2e1, Acadm, Sds, Papss2, Pah, Slc37a4, Ltap1, Atp5f1c, Cyp2c6, Serpina3c, Akr1c14, Dapk1, HSD3B, Enpep, Kcna2, Mgat4b,
Cpq, Gamt, Dcxr, Nit2, Aspg, Aldh6a1, Cdc50a, Baat, Abca8a, As3mt, Fmo3, Gldc, Ca5a, Cyp3a23-3a1, Ddc, Apoc1, Tspan12, Mtarc1, Cyp1a2, Cela1, Ethe1, Ppp1r3c, Lamp2, Ndufb11, Rnase4,
Adtrp, Acadvl, Ndufb10, Acsl1, Acox2, Hao2, Adi1, Shmt2, Ppp4r3a, Slco1a1, Lcat, Ces1c, Comt, Inhbe, Gsta2, Dhtkd1, Ndufv2, Fads2, Fabp1, Nrep, Igfbp3, Cideb, Ppa1, Aox1, Use1,
Etfb, Pck1, Apoe, Rcl1, Slc22a7, Atp5pb, Dhrs1, Pgrmc1, Pemt, Nipsnap1, Gchfr, Sc5d, Snrnp25, Serpina3m, Icam1, Pgap6, Csad, Cpb2, Fasn, Pecr, Bckdhb, Acly, St3gal6, Scp2, Cpn1,
Alad, Map2k5, Selenop, Pon1, Fetub, Rcbtb2, Ugt2b15, Abcc6, Rrp7a, Prkd3, Cyp2c11, Maob, Cyp3a18, Cpt1a, Hpn, Qprt, Banf1, Gls2, Srd5a1, Uqcrh, Mst1, Fah, Fst, Luc7l2, Cyb5a,
Dio1, Eci3, Txnip, Agxt2, Tpt1, Atp5po, Avpr1a, Prodh1, Cfi, Slc2a2, Gjb1, Hsd17b10, Dgat2, Fmo1, Depp1, Tpsb2, Naxd, Slc22a18, Hrg, Azgp1, Pxmp2, Marveld1, G0s2, Prph, Hsd17b2,
Amacr, Sult1e1, Aadat, Itih3, Prodh2, Clpx, Macrod1, Cxcl12

Gene list: Allyl Alcohol-32 mg/kg in Saline-Rat-Liver-1d
